Set: CDK8 knockdown 96h A549
Species: Homo sapiens
Database: Enrichr library L1000 Kinase and GPCR Perturbations
Set type: genes differentially expressed after knockdown, knockout, mutation or overexpression of the named gene
Resource: https://clue.io/

Up-regulated or higher (300):
ACAP2, PAK1, AVIL, TMEM53, B3GALT1, TXNIP, HS3ST3B1, GAS8-AS1, ADRA1A, FOXL1, GPC5, ATP6V1C1, PHF10, ZNF446, IFNA14, PTPN1, MUSK, PTPRT, H4C13, LINC00328, INVS, CELA3A, LIM2, EVI5, SENP5,
OCLM, ITIH1, DRD3, RIMS1, TAS2R7, PURG, DDR1-DT, TAPBPL, RFXANK, FKBP5, RREB1, LAMTOR5, PCDH11Y, AMMECR1, C5AR2, AGPAT3, ANKRD46, GTF2B, FAM182A, CD300A, LOC100134713, ZNF696, NTN3, GCM2, MYO5A,
PRND, NAB2, CFAP43, GPR22, IKZF1, KIR3DX1, ADAM3A, CUL4A, LOC257152, CDX4, LRRC19, TMEM8B, PLAC4, CFAP74, OR7E19P, ELL, OR2J3, HTR6, DENND2B, ZNF81, ZNF471, SATB2, E2F6, PDE12, CHST10,
WRAP73, GP6, DLGAP4, TRBV10-2, IFNA2, CDC73, TMEM140, PKD2L2, IL12B, ACOXL, KCNS1, ANKS1B, OPRL1, GDF15, BRSK2, ATP8B3, CDKN1A, LOC647070, GRM7, ANXA2P3, OR7C1, AUH, HCRTR1, IFFO1, FOXD2,
ZNF355P, COL19A1, ACKR5, MTMR1, CELA3B, MSI1, IQSEC2, DHRS12, INKA2, C14ORF56, CEBPD, LOC100287483, PHYHIP, ST8SIA5, REPS2, MORN1, KIRREL1, MSL2, ALOX15, SPAG11B, RADX, CRYBA1, ZNF770, DNAI4, NLGN4Y,
ADORA1, KNL1, MAU2, NDUFB7, MGC4859, SLC12A4, GPALPP1, C3orf36, NADSYN1, TMOD2, H6PD, KALRN, SOX14, PCNX2, FPGT, MTHFR, PSG7, EFCAB14, TDRD3, STK3, ONECUT1, ZNF345, ZNF44, STXBP5L, TRPC6,
CMKLR2, ATXN7L1, SLC4A10, TRPC5, GRIK1, ASGR1, SARDH, MPIG6B, PTAFR, TM2D1, H4C7, GPNMB, MYO7B, KCNV1, BCO1, GPR88, DPEP3, ANO3, MED9, ETV6, TNIK, CNOT4, SLC7A10, LPCAT3, MASP1,
OR2B6, GRIP1, LOC440792, PHF24, SBSPON, PDX1, GOLGA6A, LRRN2, DUSP21, ANP32CP, KRTAP1-3, KIR3DL3, FLJ13224, TEAD3, ADCY2, CNTN5, NCSTN, GABRA1, PPP1R2C, ZC3H3, SLC25A21, SLC4A5, GLRA3, COG5, BTNL2,
SPACA1, CCT8L2, MTCL2, CCAR2, MIEF1, KCTD17, PIK3R3, FSCN2, TSKS, GHSR, ADAM18, CNGB1, QPCT, IL1R1, CAMK1G, FAM182B, ANKRD36BP2, MED12, SLC25A42, BID, KLF17P1, HS6ST1, AKAP1, SERPINA3, CEP162,
FRAS1, TASL, FAM149B1, ISG20L2, DNAJC28, CDH7, ADRA2C, MLLT1, ATRNL1, UBP1, SAT1, ACADVL, NPY2R, IGSF9B, LIN37, LILRP2, SV2B, SMIM8, DBF4B, PCYT1B, PCDH11X, EML1, BNC1, RALGDS, KDM4C,
FAN1, KDM5B, IFI16, FAM90A1, CBX4, CRHR1, HLA-B, LINC00588, PDE6A, MYL4, RAB6B, DLL3, TNP2, PHKA2, VPS53, GSC2, CTNNA3, SYCP2, MMP8, KLHL4, CLEC16A, GPR162, UROD, LOC100507164, TBC1D9B,
CDC42EP1, FBXO28, GLP1R, ARHGAP28, GRK4, ZNF467, ERC2-IT1, IFT54, FAM224A, LRRK1, RBMXL2, EPHA5, SAA3P, SLC2A11, CRISP2, ALDH1B1, RGS6, KIAA0087, MAP1A, KLHL18, GABRA4, SLC45A2, PTH, GPR68, INE1

Down-regulated or lower (300):
ABCB8, ABHD10, ACAT2, ADAM20, ADM, ADPGK, AGBL5, ANAPC1, ANAPC13, ANKRD40, AOPEP, APBB1, APEX1, ARID4B, ARK2N, ATAD3A, ATP5F1C, AUNIP, B3GNT1, B4GALT7, BASP1, BAZ2B, BIRC5, C11orf58, C1orf159,
C1orf35, C1QBP, C2orf42, CACYBP, CAPN10, CAPZB, CASD1, CCDC25, CCDC85B, CCHCR1, CCN2, CCT5, CEMIP2, CENPM, CENPS, CEP85, CETP, CFL1, CHCHD7, CHFR, CHRNA5, CLASP1, CLCNKB, CNOT9, COG7,
COQ3, COTL1, COX8A, CPLX2, CPNE7, CPT1A, CUL5, CUZD1, CWC25, CYP2R1, CYP4F12, DBNDD1, DCAF15, DCPS, DDOST, DDX19A, DDX56, DEK, DHFR, DHODH, DNA2, DNM1, DPF3, DPM2, DPYSL4,
EBF2, EDAR, EIF2B1, EIF2S1, EIF4EBP1, EIF5, EMC9, ENTREP3, EPB41L4B, EPHB2, ERF, F2R, FAM66D, FANCC, FARSA, FBN1, FBXO22, FBXO41, FCN2, FEV, FKTN, FOXM1, FTH1P5, FUZ, GCDH,
GGA3, GLP2R, GLRX3, GMPPB, GMPS, GPN3, GPS1, GSTM1, GSTM5, GTF2H1, H2AC13, HMGB3P1, HNRNPA3, HOXB3, HSD17B10, HSD17B14, HYAL2, HYDIN, IFT122, IPO4, IPO7, IPO9, KCTD2, KIAA0586, KIAA0930,
KIF5C, KIFC1, KLHL25, KLK15, KSR1, LAMA1, LASP1, LIMK1, LOXL2, LPAL2, LRRC20, LRRFIP2, MACROH2A2, MADD, MAP4K1, MARCHF6, MBD3, MBOAT7, ME3, METTL18, MFAP3, MPI, MPZL1, MRM1, MRPL12,
MRPS12, MTCH2, MTO1, MTRR, MUC3A, MYBPC3, MYO19, MYO1B, NAAA, NDUFS8, NECTIN1, NEUROD4, NGF, NIPSNAP1, NKAIN1, NRG1, NSUN5, NT5C, NT5M, NUP160, OGG1, ORC2, OSBPL10, OXA1L, PAFAH1B3,
PAGR1, PARP1, PCBD1, PCDHA2, PCDHA5, PDSS1, PFKL, PFN1, PGAM1, PHF7, PHLPP2, PIGQ, PIK3R4, PIWIL2, PKMYT1, PLIN1, PODXL2, POLR2L, POP5, PPIB, PRDM5, PRDX3, PRDX4, PSAP, PSMB5,
PSMB6, PTDSS2, PTGS2, PTPN6, R3HCC1, RAC3, RAD54B, RASSF1, RBMS1, RECQL5, RFC5, RNASEH2A, RNF126P1, ROM1, RPL28, RPL7, RPLP1, RPN1, RPS4Y1, RPS6KA1, RPS9, RRAGB, RRM1, RTCB, S100A13,
SAR1A, SCAP, SEMA4F, SEPHS1, SGPL1, SHBG, SHMT1, SLC16A4, SLC18A1, SLC24A1, SLC25A38, SLC2A8, SLC35B1, SLC5A5, SLC7A5, SLC7A8, SMG6, SPHK2, SPOP, SPP2, SRC, STAC, STK11, STK16, STOML2,
STUB1, STX10, SZRD1, TAFAZZIN, TBCE, TCEAL4, TFDP3, THOC1, TIA1, TIMELESS, TIMM44, TIPRL, TKT, TMCO1, TMED1, TMEM109, TMF1, TNN, TOE1, TRAPPC12, TRIAP1, TRMU, TRPC4AP, TSR3, TTC27,
TTK, TXNRD1, TYMS, UBE3C, UNC119B, UPB1, URB2, USP21, USP39, UTY, VWA7, WDR33, WDR59, WIZ, XBP1, YBX2, YIPF2, ZBTB48, ZDHHC6, ZNF484, ZNF532, ZNF639, ZNF646, ZNHIT3, ZWINT
